Organism: Homo sapiens
Source: Harmonizome dataset CMAP Signatures of Differentially Expressed Genes for Small Molecules
Set type: small molecule perturbation
Association: gene-small molecule associations by differential expression of gene following small molecule perturbation
Measurement: gene expression by microarray

Increased expression (100):
PIEZO2, POU5F1B, STC1, TNPO2, TMSB15A, DNAJC16, DTNA, CHAT, SPPL2B, GNRH1, IFFO1, FAM149B1, UCHL1, MLXIP, MAX, PICALM, PRR5, DENND2D, CASP2, CYP1A2, CD1D, TONSL, DGCR8, PTCH2, MPZ,
FUBP1, TBX2, U2AF2, CPSF1, STAB1, MED25, UCP1, BCL2L1, SIGLEC7, LY75, HFE, IGL, PACC1, ADCY1, CYBB, HSPG2, CYP2C9, RFX2, DSCAM, COL6A1, MCCC2, N4BP2L1, DAPK1, CCR5, KCND2,
KMT2A, AKR1C1, POU2AF1, WNT3, NEURL1, UBR4, GNAT2, PRAMEF10, QPRT, PIP, PTGDS, ARRB1, RGS5, HSF1, HSD17B6, RASGRF1, NOX1, SH2B1, CD79B, COPE, USH2A, PBXIP1, LAT2, ETV7, VPS9D1,
SNAPC4, SCD, APAF1, SRC, TRIL, TTC22, RPL18, NUMA1, EDRF1, GBP2, PDE4A, NPTXR, MVB12B, FEZ2, FANCF, ZIM2, IDS, NHERF2, H3C6, RARB, PTPRN2, NFKBIB, IL5RA, CELF2, HRK

Decreased expression (99):
SLC38A10, TNFSF9, PADI1, C8orf44, IFIT2, CD101, H1-4, ZNF219, NUBP1, TIMM50, HMGB3P1, THRAP3, RNF126P1, GCHFR, ELP6, CD70, LYPD3, POLL, IL17RB, STRA6, ZNF668, LRRC61, PDE5A, VN1R1, HOXB2,
H2AC14, GUSBP3, TET3, SULT1B1, PRRG4, ABHD18, ZNF222, ALPK1, FGL1, FZD10, DNAJC22, RECQL4, MDFI, MATN3, TUT1, GALNT14, SLC1A3, XRCC2, PIN1P1, RAC3, SLC12A8, SETD6, GUCY1B2, GINS4, ZNF675,
GSTM5, IL4R, TRMT2B, CIDEB, HLX, PAK3, DBNDD1, NKX3-2, TAOK1, FAM50B, RPAIN, S1PR1, LYRM9, WDR76, SMG1, PPT2, IL24, NUDT3, GABRA2, KCNJ12, STAG3L1, PMCH, INF2, PPP1R3C, RNF125,
FARP2, CLEC2B, IFT54, FAABTP, ZNF652, ATP8B1, NAA80, ELMO3, CD53, RPRM, TEP1, ALG12, GNAZ, VEZT, B3GNT3, NUDT11, HOXC5, FBRS, ARSB, TBXAS1, CRMP1, VCPIP1, PARP6, STAG3

Set: bendroflumethiazide-4315
